# LJP005 SKBR3 3H-LDN-193189-10

Organism: Homo sapiens
Source: Enrichr library LINCS L1000 Chem Pert
Set type: genes differentially expressed after treatment with a drug or compound
Resource: https://clue.io/

Up-regulated or higher (155):
ACKR3, ADAMTS1, ADRB2, AGL, APOLD1, AREG, ARID4B, ATF3, BAMBI, BCL3, BHLHE40, BIRC3, BMP2, BTG2, CADM1, CCL20, CCN1, CCNL1, CD55, CD83, CDKN1A, CDKN1C, CEMIP2, CHORDC1, CKS2,
CMAHP, CTH, CXCL1, CXCL13, CXCL2, CXCL3, CXCL8, DACH1, DLX2, DNAJB1, DUSP1, DUSP2, DUSP4, DUSP5, EGR1, EGR2, EGR3, EIF1, EIF4A1, EPHA2, ETS2, EXPH5, F2RL1, FKBP14, FOS,
FOSB, FOSL1, GADD45A, GADD45B, GEM, GPRC5A, H2BC8, HBEGF, HERPUD1, HES1, HMGCS1, HSPA6, HSPH1, ICAM1, ID1, ID2, ID3, IER2, IER3, IER5, IFI27, IL6, IRF1, ISG15, ITM2C,
JMJD6, JUN, JUNB, JUND, KCNMA1, KDM6B, KLF10, KLF2, KLF4, KLF6, KLF9, LDLR, MAFF, MAP3K8, MAST4, MCL1, MIR22HG, MT1E, MT1F, MT1G, MT1H, MT1HL1, MT1M, MT1X, MT2A,
MYC, NEDD9, NFATC1, NFIL3, NFKBIA, NR4A1, NR4A2, NR4A3, OSBPL10, PAWR, PDK4, PER1, PER2, PHLDA2, PIM1, PLAUR, PPP1R15A, PRR7, PTGER4, PTP4A1, RGS1, RHOB, RND1, RND3, SAT1,
SCML1, SEMA3C, SGK1, SIK1, SLC19A2, SLC25A14, SLC38A2, SLCO4A1, SOD2, SPEN, SPRY2, SST, TCIM, TFRC, TICAM1, TIPARP, TMEM47, TMSB15A, TNFAIP3, TOB1, TOB2, TSC22D2, TSC22D3, VEGFA, WIF1,
ZC3H12A, ZFAND5, ZFP36, ZNF331, ZNF91

Down-regulated or lower (42):
ALOX5 ANP32A ANXA3 AZGP1 CCNA2 CCNB2 CCNF CD248 CDC20 CDCA4 COL1A2 COL3A1 DLGAP5 DMAC2L EPCAM GABRP GJA1 GLRX GLRX3 HSPA8 IGFBP4 KIF20A KRT19 LAMP1 NDC80
NPY1R PLK1 PNMA1 PODXL POLE2 RBM47 RRM2 SH3YL1 SLC16A3 SORD SUB1 TACSTD2 TCN1 TOP2A TYMS VCAN ZNF22
